Gene list: CPC004 HCC515 24H-perphenazine-10.0
Species: Homo sapiens
Database: Enrichr library LINCS L1000 Chem Pert
Set type: genes differentially expressed after treatment with a drug or compound
Resource: https://clue.io/

Up-regulated or higher (112):
ACAA2, ADCY9, AK2, AOX1, APBA1, APEH, APMAP, ARHGAP28, ASB4, ATOSB, ATP6V0E1, AURKB, BATF, BAZ2A, BCL6, BTBD2, BTF3P11, C2orf68, CA12, CACNA1D, CAPN7, CBFA2T2, CBLL1, CCDC30, CD40,
CD80, CDC14B, CDH3, CDK2, CEP72, CHRDL1, CIZ1, CLASP2, CLN5, CLPX, CLTA, COL6A3, CORT, CR2, CRBN, CRISP3, CTRB2, CYTH1, DECR2, DLGAP1, DLGAP4, DMWD, DNAJA2, DNAJC9, DSG2,
DTL, DYNC1LI2, ECD, EI24, ENPP1, EP400, EYA2, FAM174B, FBXO11, FBXO24, FRS2, GIT2, GMNN, GNB5, GNG5, GNL3L, HCCS, HIGD1B, HLA-DRA, IFT122, INF2, ING1, INTS9, ITGA10, ITGA2,
ITGA8, KAZN, KCNC3, KRT34, KRT4, LAMB4, MAP3K3, MOG, MRM2, MTCL2, MYCBP2, NAXD, NOTCH1, NPR1, NQO2, NR0B1, NR0B2, OR10J1, OTOF, PAX8, PPP2R5D, QTGAL, RAB11A, RASA1, SGF29,
SHTN1, SRCAP, STK10, TALDO1, TANC2, TBC1D1, TMEM230, TRIM13, TRIM2, WIPF2, ZC3H13, ZNF329

Down-regulated or lower (77):
- ACSBG1 (acyl-CoA synthetase bubblegum family member 1)
- ACTB (actin beta)
- ADAMTS7 (ADAM metallopeptidase with thrombospondin type 1 motif 7)
- ADCK2 (aarF domain containing kinase 2)
- ADCY2 (adenylate cyclase 2)
- ADGRA2 (adhesion G protein-coupled receptor A2)
- AKR1C1 (aldo-keto reductase family 1 member C1)
- AKT1 (AKT serine/threonine kinase 1)
- AMD1 (adenosylmethionine decarboxylase 1)
- AMH (anti-Mullerian hormone)
- APRT (adenine phosphoribosyltransferase)
- ARFRP1 (ARF related protein 1)
- ARHGAP35 (Rho GTPase activating protein 35)
- ARL3 (ARF like GTPase 3)
- ATP5MJ (ATP synthase membrane subunit j)
- ATP6V1D (ATPase H+ transporting V1 subunit D)
- ATRX (ATRX chromatin remodeler)
- BABAM2 (BRISC and BRCA1 A complex member 2)
- BIN1 (bridging integrator 1)
- C3AR1 (complement C3a receptor 1)
- CA14 (carbonic anhydrase 14)
- CADM4 (cell adhesion molecule 4)
- CAPNS1 (calpain small subunit 1)
- CAPRIN1 (cell cycle associated protein 1)
- CCL5 (C-C motif chemokine ligand 5)
- CDKN2D (cyclin dependent kinase inhibitor 2D)
- CES3 (carboxylesterase 3)
- CHRNA5 (cholinergic receptor nicotinic alpha 5 subunit)
- CIAO3 (cytosolic iron-sulfur assembly component 3)
- CLDN7 (claudin 7)
- CNOT4 (CCR4-NOT transcription complex subunit 4)
- COL10A1 (collagen type X alpha 1 chain)
- COL11A1 (collagen type XI alpha 1 chain)
- COL4A6 (collagen type IV alpha 6 chain)
- DAXX (death domain associated protein)
- DCAKD (dephospho-CoA kinase domain containing)
- DDOST (dolichyl-diphosphooligosaccharide--protein glycosyltransferase non-catalytic subunit)
- DEGS1 (delta 4-desaturase, sphingolipid 1)
- DEPDC5 (DEP domain containing 5, GATOR1 subcomplex subunit)
- DUSP3 (dual specificity phosphatase 3)
- EED (embryonic ectoderm development)
- EGFR (epidermal growth factor receptor)
- EID1 (EP300 interacting inhibitor of differentiation 1)
- EIF4EBP1 (eukaryotic translation initiation factor 4E binding protein 1)
- F7 (coagulation factor VII)
- FOLH1 (folate hydrolase 1)
- FOXG1 (forkhead box G1)
- FUBP1 (far upstream element binding protein 1)
- GABRG2 (gamma-aminobutyric acid type A receptor subunit gamma2)
- GFRA3 (GDNF family receptor alpha 3)
- GPX7 (glutathione peroxidase 7)
- GUCY1A2 (guanylate cyclase 1 soluble subunit alpha 2)
- IFRD1 (interferon related developmental regulator 1)
- IKBKE (inhibitor of nuclear factor kappa B kinase subunit epsilon)
- JMJD6 (jumonji domain containing 6, arginine demethylase and lysine hydroxylase)
- LAGE3 (L antigen family member 3)
- LINC01565 (long independently transcribed non-coding RNA 1565)
- LSR (lipolysis stimulated lipoprotein receptor)
- NENF (neudesin neurotrophic factor)
- NOSIP (nitric oxide synthase interacting protein)
- NPAT (nuclear protein, coactivator of histone transcription)
- PPP1R13B (protein phosphatase 1 regulatory subunit 13B)
- PSMA7 (proteasome 20S subunit alpha 7)
- PSME2 (proteasome activator subunit 2)
- PTGDR2 (prostaglandin D2 receptor 2)
- PTPRC (protein tyrosine phosphatase receptor type C)
- RNF128 (ring finger protein 128)
- SACK1E (scaffolding CK1 anchoring protein E)
- SLC37A4 (solute carrier family 37 member 4)
- STAT5B (signal transducer and activator of transcription 5B)
- STX4 (syntaxin 4)
- TCERG1 (transcription elongation regulator 1)
- TFAP2A (transcription factor AP-2 alpha)
- TNIP1 (TNFAIP3 interacting protein 1)
- VPS72 (vacuolar protein sorting 72 homolog)
- ZC2HC1C (zinc finger C2HC-type containing 1C)
- ZSCAN12 (zinc finger and SCAN domain containing 12)
